Organism: Homo sapiens
Source: Enrichr library LINCS L1000 Chem Pert
Set type: genes differentially expressed after treatment with a drug or compound
Resource: https://clue.io/

Up-regulated or higher (87):
ACTN2, AGPAT5, ANKRD12, ARHGAP12, ATG4B, ATP11B, BSPRY, BUB1, C1orf56, C21orf91, C5, CALM1, CCL25, CD40, CD81, CFHR4, CHST5, CLIP1, CNTN1, COL4A3, COL8A1, COPS7A, CRK, CRTAP, CTBP2,
CYP2W1, CZIB, DHRS2, DICER1, ENSA, EPAS1, EPN2, FAM20B, FNBP1, FRS3, FSCN1, GADD45A, GATA3, GDI2, GID8, GOLGA1, GYG1, HAX1, HBB, HHEX, HINT1, HSP90B1, HSPA1L, HSPH1, IGHM,
IRS4, JUN, MAP3K7, MAPKAPK5-AS1, MELK, MNAT1, NAV2, NQO2, NREP, OSER1, PATZ1, PDIA5, PHGDH, PNLIPRP2, PRB1, PRKAG2, PRPSAP2, PSMC6, QTGAL, RPA2, RPL39L, SLC30A10, SMG7-AS1, SSBP2, STIMATE,
TFDP2, TIMELESS, TOP2A, UBE3B, VEGFA, YIPF1, ZNF586, ZNF821, ZSCAN18, ZSCAN5A, ZSWIM1, ZWILCH

Down-regulated or lower (67):
- ZZEF1 (zinc finger ZZ-type and EF-hand domain containing 1)
- NR3C1 (nuclear receptor subfamily 3 group C member 1)
- ATP9A (ATPase phospholipid transporting 9A)
- ZNF84 (zinc finger protein 84)
- CIAPIN1 (cytokine induced apoptosis inhibitor 1)
- DPT (dermatopontin)
- ASMT (acetylserotonin O-methyltransferase)
- CYP17A1 (cytochrome P450 family 17 subfamily A member 1)
- PGM5 (phosphoglucomutase 5)
- AZGP1 (alpha-2-glycoprotein 1, zinc-binding)
- ZYX (zyxin)
- AOAH (acyloxyacyl hydrolase)
- ZNF839 (zinc finger protein 839)
- KLHDC8A (kelch domain containing 8A)
- FMO2 (flavin containing dimethylaniline monoxygenase 2)
- ATG9A (autophagy related 9A)
- BCLAF1 (BCL2 associated transcription factor 1)
- VAMP1 (vesicle associated membrane protein 1)
- ATRX (ATRX chromatin remodeler)
- PLEKHH3 (pleckstrin homology, MyTH4 and FERM domain containing H3)
- ZP2 (zona pellucida glycoprotein 2)
- BAG4 (BAG cochaperone 4)
- BMP7 (bone morphogenetic protein 7)
- UTP25 (UTP25 small subunit processome component)
- ZSCAN12 (zinc finger and SCAN domain containing 12)
- ARHGAP15 (Rho GTPase activating protein 15)
- AKTIP (AKT interacting protein)
- HNRNPH2 (heterogeneous nuclear ribonucleoprotein H2)
- AOX1 (aldehyde oxidase 1)
- ECPAS (Ecm29 proteasome adaptor and scaffold)
- COX7A2 (cytochrome c oxidase subunit 7A2)
- AMDHD2 (amidohydrolase domain containing 2)
- DDX27 (DEAD-box helicase 27)
- DAG1 (dystroglycan 1)
- SPAG7 (sperm associated antigen 7)
- CDC45 (cell division cycle 45)
- ERAP1 (endoplasmic reticulum aminopeptidase 1)
- APBB2 (amyloid beta precursor protein binding family B member 2)
- CREB3L1 (cAMP responsive element binding protein 3 like 1)
- CEP85 (centrosomal protein 85)
- GAPVD1 (GTPase activating protein and VPS9 domains 1)
- AGL (amylo-alpha-1,6-glucosidase and 4-alpha-glucanotransferase)
- KIAA0319L (KIAA0319 like)
- ARID5B (AT-rich interaction domain 5B)
- DHRS12 (dehydrogenase/reductase 12)
- ASPH (aspartate beta-hydroxylase)
- NOS3 (nitric oxide synthase 3)
- ZSCAN16 (zinc finger and SCAN domain containing 16)
- XBP1 (X-box binding protein 1)
- ADCK2 (aarF domain containing kinase 2)
- EPB41L1 (erythrocyte membrane protein band 4.1 like 1)
- FAM149B1 (family with sequence similarity 149 member B1)
- ZNHIT1 (zinc finger HIT-type containing 1)
- ZNF93 (zinc finger protein 93)
- ZNRF4 (zinc and ring finger 4)
- PAN2 (poly(A) specific ribonuclease subunit PAN2)
- NR3C2 (nuclear receptor subfamily 3 group C member 2)
- TIPARP (TCDD inducible poly(ADP-ribose) polymerase)
- ATP2B1 (ATPase plasma membrane Ca2+ transporting 1)
- PROS1 (protein S)
- ALOX5AP (arachidonate 5-lipoxygenase activating protein)
- EPHA3 (EPH receptor A3)
- FAM153A (family with sequence similarity 153 member A)
- ZRSR2 (zinc finger CCCH-type, RNA binding motif and serine/arginine rich 2)
- CEP76 (centrosomal protein 76)
- CARMIL1 (capping protein regulator and myosin 1 linker 1)
- IFNA2 (interferon alpha 2)

Gene set: CPC011 A549 6H-geldanamycin-10.0
